Organism: Homo sapiens
Source: Harmonizome dataset NIBR DRUG-seq U2OS MoA Box Gene Expression Profiles
Set type: drug perturbation
Association: gene-drug perturbation associations by differential expression of gene following drug perturbation
Measurement: gene expression by RNA-seq

Increased expression (9):
MYL6 RPS29 PGP OST4 RPS15 PPDPF RPL18A NDUFA11 TNRC18

Decreased expression (1):
QRICH1

Gene set: AC-95-NR38_1uM
Dose=1uM (Novartis)
